# A-CA-04-2009(H1N1)_48Hour_23935999_GSE47962

Organism: Homo sapiens
Source: Harmonizome dataset GEO Signatures of Differentially Expressed Genes for Viral Infections
Set type: virus perturbation
Association: gene-virus associations by differential expression of gene following viral infection
Measurement: gene expression by microarray

Increased expression (300):
SLC35D2 FUCA2 GAR1 ST6GALNAC4 COQ10B RNF114 SHISA5 NOC4L RIGI CNPY2 TBCC IFIT5 IFIT3 ZC3HAV1 E2F6 IFI35 CDKAL1 LEMD2 CNP SLC50A1 TIMM29 PSMD3 H3C15 SP140 LARP1
USP30-AS1 IFI6 CRB3 EXT1 PARP6 LMTK3 TGFA H2BC12 SDE2 ARHGEF2 ACOT13 BRPF3 NOX1 CHD8 BLZF1 ILF3 FAM90A1 MRPL16 DUSP16 TTC32 SP110 KEAP1 LIPH ZNF317 RBM28
PTP4A3 USP42 SLC35A1 DTX3L SERPINB4 XAF1 HERC5 RUNDC1 PSPC1 UBAP1 NOM1 NHLRC3 RBBP6 ELL TMEM39B FYRD1 NXT1 IFIT2 SNX6 EMC7 TLNRD1 DUSP1 RAB8B GTPBP1 ZFAND2A
ZBTB7A YTHDF1 OTUD4 USP18 DERL1 ASAP1 SAMD9L PFDN2 EIF4ENIF1 ETV6 ADCY4 MCL1 OXSR1 RPP14 AP5B1 GCA NFX1 GPKOW SAMHD1 PPRC1 SFSWAP TRIM22 DRAP1 PRKRIP1 HLA-G
MR1 PAK4 ZBTB43 YAF2 INO80 NMI HSD17B7 STAT1 ZBTB39 TNFRSF10A GRPEL2 FIP1L1 VEZT TRIM11 ZDHHC18 ABCD1 TJAP1 SCARB2 OGFOD3 EXOC8 LAP3 CCNK CLEC2D MPV17L2 HOMEZ
RNF217 MAML1 ACOT2 ACSL5 WHAMM IGFBP3 SLC13A2 RBBP8 LZTS2 BCL2L15 NMT1 LOC440300 CA5BP1 RGP1 UBE2Z DDX55 GALNT12 RPS6KC1 SUFU NOD1 PPP4R3B RCHY1 MACO1 WASHC4 FASN
RRP1B HIRA METRNL TLCD3A HSD17B7P2 LMF2 ZNF394 ASH1L-AS1 AMBRA1 ARL14EP MX2 C3orf38 ZNF766 SAFB2 EWSR1 TRAF3IP2 SUPT6H MRPS22 TOB1 ELMOD3 ACOX3 IREB2 GSTT2 INTS12 LGALS3BP
GBP5 TRMT10B CAMK2G PRR12 SPPL3 TRANK1 PTPN23 ASPHD2 TOR1B LYSET SAP30BP ST7-AS1 TLR3 MMP15 PHACTR4 PARP3 RAB21 LRSAM1 TNPO2 DCLRE1C ABCF3 POGLUT1 INVS ZNF512B RNF43
ZRANB1 PDZK1IP1 PSMA6 PSME2 ATXN7L3 SCNM1 ZNF133 FEZ2 UBA5 TP53 ROCK2 PPP1R26 SPDEF ZDHHC5 SERPINB3 ELOA BATF2 IER5L CLPB BST2 H2BC8 NSUN2 KHNYN SPRY2 P2RY2
UBE2L3 PRR5 AARS2 COL16A1 SP140L PDE6D LOC93622 PANK4 RGS20 IL15RA TRIB2 PHF11 DDX60L SYVN1 ABAT PRICKLE3 C6orf47 MAU2 ASPG STAT2 OASL C6orf141 BTN3A3 MFSD6L MYD88
RTN4R SLC25A28 DDX60 ARHGAP32 MXD1 SRXN1 PARP12 ATF5 BCL2L13 DDX52 DBR1 GPT2 CSNK2A1 DHX33 LTBR PRSS8 BRD2 CFLAR PLIN3 USP41P ZNF142 SNAP47 ATG10 TSPAN31 RNF126
PARP14 ALKBH2 H3-3B YRDC C1orf116 CYBC1 ALOX12P2 LOC728743 E2F3 EIF2AK2 TRIM44 TMED7-TICAM2 FOSL2 TLR2 RNF31 TMEM185A HSD17B1 KIN N4BP1 ARID3A TRMT2A FAM120AOS LIN37 SLC12A9 DIABLO

Decreased expression (300):
GLB1, NET1, OIP5-AS1, CAST, SNRNP48, VTI1B, ITGAE, CISD2, MYOF, GOLPH3L, RGPD5, ZNF573, ZNF19, MDH1, CHORDC1, NTAN1, SGK3, LOC283788, ARL6IP5, SRP9, CANX, NDUFC2, HACD2, MGAT2, PIAS2,
MPZL3, SEPTIN2, RPA1, SMAD2, SECISBP2, DUT, HADHB, GPAM, THAP1, PCM1, CIAO2A, ZNF587, RNF11, CHP1, FBXO33, UBE3A, ARIH1, PARK7, RNFT1, GPR155, TMEM64, SMC6, MDP1, SRSF6, CHURC1,
NUDT4, DNAJC10, DRC8, PRKD1, PLEKHB2, PECR, VPS41, TMEM158, KTN1, RAP1B, DANCR, ABHD6, PMPCB, ANAPC16, B3GNT5, RP9, POLR2J3, MRPL48, DHX40, MOSPD1, CNPY3, MBP, HACL1, IPO5, IVNS1ABP,
TNPO1, PCNP, YWHAQ, MYO6, GZF1, GTF2I, NDUFA7, LOC645166, ZNF233, MKKS, STRBP, PPP1R2, ACOX1, UBL3, TCFL5, H3-3A, GBE1, RPP40, EXOC5, ACO1, YWHAB, KATNAL2, CEP95, XRCC5, TMC5,
DNAJB6, FAM177A1, RCOR2, GTF2H2B, PALMD, XPNPEP3, ANXA7, GOPC, TTC3, MSH6, NIPSNAP3A, RLF, COMMD6, IFT80, AGTPBP1, GABARAPL2, G3BP2, ACO2, BTBD1, AGL, HINT1, USP48, GTF3A, DLEU1, NDUFA1,
ZNF436-AS1, ABLIM1, SLC49A4, RPL23AP82, EEF1A1, DDB1, BECN1, NT5DC1, PPP3CB, NIPSNAP2, CREBL2, SELENOH, PSMA3-AS1, ALDH9A1, ARB2A, RARS2, KIAA0825, LUC7L, SGMS1, RYBP, FNDC11, REXO2, BBS10, EIF4G3, C11orf58,
GDA, SAMM50, FAM168B, WARS2, CLIP1, LINC00339, OR8B8, HCFC2, TRIQK, ZNF818P, FNBP1L, CACUL1, MYO1D, KCMF1, PHAX, COX4I1, FAM149B1, APPL2, PCYOX1, MACROH2A1, JAK1, GSTP1, NEBL, GID8, ZMAT2,
ABI2, HDGFL3, ENOX2, ELMOD2, ANXA5, TMX4, B3GLCT, FASTKD1, ODF2L, NSMCE1, KIAA1191, GNAZ, MAPKAP1, DNAAF2, ASB9, HSBP1, MYO5A, DTWD1, UBAC1, KIAA0232, FNTA, ABCA1, CLCN3, DLD, MORF4L1,
NDUFB2, TRIT1, SERINC3, IFT20, TMEM181, PKP2, TM9SF2, HS2ST1, USP34, TAGLN2, CDS1, NDUFAF8, THAP10, PDE1A, KLHL12, CYP20A1, PTGES3, DCUN1D4, WDR7, TMA7, MPC2, NOL9, MTCH2, BLTP3B, PCBD2,
C2CD3, ATPSCKMT, ENTPD4, KRT10, DYRK2, ARL13B, RPL3, AHNAK, TRAK2, RHOQ, ETF1, AKAP11, POLD3, KLHL7, OXCT1, DNAJC3, INTS6-AS1, ABITRAM, MEX3B, NUDT7, KRCC1, RPS3A, NEMF, UBXN2B, FUT8,
GNG12, CCNI, UBE4B, PIGK, VPS35, SEPHS1, IDE, PRDX6, SANBR, PAPOLA, PIGV, ACVR1, YWHAH, CNOT10, PNPLA4, CCDC6, SPICE1, RADX, CHTF8, FER1L5, RASA1, CHCHD1, PEX11A, PIBF1, MRPL33,
RBM17, EIF4EBP2, TFDP2, IDH1, SPIN2B, ALG14, DSTN, CUX1, POLR2B, AKAP13, PRICKLE2, TWF1, TMBIM6, POLR2J4, FAM168A, IARS2, PDSS2, PHYH, PIGT, PRKACB, METTL3, TRIP12, EIF3A, MRAP2, CLN5

Study: GSE47962
Link: http://www.ncbi.nlm.nih.gov/geo/query/acc.cgi?acc=GSE47962
